# albendazole-oxide

Organism: Homo sapiens
Source: Harmonizome dataset LINCS L1000 CMAP Chemical Perturbation Consensus Signatures
Set type: small molecule perturbation
Association: gene-small molecule associations by differential expression of gene following small molecule perturbation
Measurement: gene expression by L1000 assay

Increased expression (267):
HERC6, TARBP1, EIF5, IKZF1, CRK, CYB5R2, P4HTM, BCL11A, IRF9, MSTN, HSPA8, MTRF1, TRNAU1AP, TCP11, SLC4A1AP, MYBPC1, IFI27, RYR1, GPX7, WASHC4, KDM3A, ITGB1BP2, ALG13, IL10, RORA,
SLC2A5, ABHD5, CCT4, SLC15A2, SLC30A10, ANKRD28, CCN6, RGS13, TFAP2C, CEP57, MS4A1, MYH3, ATXN3, CCT2, ATP2B1, SH2D3C, TTYH1, FMO3, RIPOR2, GNMT, GPC3, BCL6, HBE1, DSTYK, SPP1,
ACSM1, PSME4, MTERF4, SGK1, VRK3, MBNL3, BBS4, GCHFR, CCDC86, FTL, TTC17, BEND5, MIA3, SIAH2, MIS18A, EIPR1, PPP1CB, QRSL1, CLGN, CHRNA1, ZNF675, RASGRP2, MAPK1, ADAM17, ITGB1BP1,
DNAJB6, BAG2, H2AP, FEZF2, SMPX, ARPP21, ATP8B4, AK5, CHRDL1, HSD17B6, PLP1, RIOK3, ZHX2, GPR88, DPEP2, SNAP29, MYLIP, GNAL, ISG20L2, THBS3, ZMYM6, YPEL1, TAF1A, MYH8, ACTA1,
RAP2C, CLDN15, PRKAA2, AICDA, NDP, RGS14, CEP152, TRIM58, POLDIP2, DRICH1, NCF2, ITPKB, KCNMA1, SLC16A1, DMRT1, EXOC7, IRGC, CEP43, SEMG1, FRY, MYH4, IL37, ONECUT1, PDYN, RHOQ,
APOA1, BANK1, SOX10, LAMP2, BAALC, ZBTB44, LY75, MYH1, NME6, GPR15, SERPINI2, ZNF117, ADIPOR1, MCFD2, ZWILCH, NPAS2, NGDN, ZNF23, IFI44L, SMAD5-AS1, GAS7, RBKS, ACSS3, AQP5, NUP107,
ENTREP1, SPON2, VEGFD, REL, LMO2, DENND4B, MYH7, SERPIND1, LMCD1, ITIH3, MYD88, IL36RN, MAP3K8, OSER1, RAB21, CD86, CRYAB, ISG15, NDUFB2-AS1, EIF2B4, LDAH, POLR3C, TNNC2, XAF1, ADH5,
TCHH, C1orf21, EGLN1, NDC1, SCAF4, VASH2, PCF11, AKAP13, BSPRY, FLCN, ABCB4, ZNF506, WDR45, TMEM156, TUBD1, USP25, CINP, CPB2, GCM1, TRPC2, RIGI, TERF2, APOC3, SLC47A1, TRAPPC12,
CYB5R1, PREB, GUCY1B2, CACNG3, DNPEP, BEAN1, BCAS3, PHACTR4, PRPS1L1, HACD1, ARG1, NVL, HAUS4, UNKL, CYP7A1, AHSG, GRM6, UBQLN3, CACNA1C, CNPY2, MICAL3, CD37, ZSCAN5A, RRAS2, SLIT1,
OAS1, TTBK2, SAA4, MTIF2, DOK5, ZBTB16, ZNF44, MAFG, MARK3, ZNF195, MED13L, NPRL3, PIPOX, CD180, ZNF669, MYL11, FAM135A, ME3, LRRC2, HIPK3, SERPINC1, GAS1, LIMS3, DEFB4A, IL6,
EN1, OTUB2, MYBPC2, IDE, MICAL2, IFIT1, IL12RB2, PRDX6, MX1, CSN2, CALML5, HSP90AA1, SPSB3, HSPBAP1, SLC17A9, ZNF3, FGR

Decreased expression (272):
PCNA CD320 DLD CDS2 INPP4B APBB2 HLA-DMA C2CD5 HSD17B11 GSTZ1 CREBL2 TIAM1 SLC7A10 RPS4Y1 TYMS CRNKL1 KIF20A SLC37A4 PTCH1 LAG3 HARS2 CANT1 CYCS ZNF586 SIRPG
MUC13 FRZB DDX42 PPARG POMZP3 CD96 HSF4 IGLL1 IDH3B SART3 MRFAP1L1 MANSC1 HNRNPD PLIN4 LTK IK IL21 ATP12A IL1RAPL1 GGTLC2 NDUFA5 ATP5F1A RAB11A OTOR ANKRD6
HARS1 PBLD CASP10 PCYOX1L HLA-DMB PANK4 GASK1B S100B CC2D2B HOXC13 TMC7 FLRT2 PIGO SFRP5 CDKN1B PDE5A IGFALS ETV7 CCNJL SCTR ZNF134 CDH17 GBP1 SH3BP1 MCMBP
SSTR3 G6PC3 LGI2 TMPO TTC22 IRF1 TUBG2 DYNLT3 APOBEC1 TM9SF3 PCDHGA10 GJD2 SEMA6D ACOT11 ST3GAL4 EPB41L4A CASP7 ZAP70 FAT4 TSPAN12 CCR2 RNF186 RRBP1 USP6NL MYH15
NPHS1 SLAMF1 FOXF1 TOR1AIP1 ISL1 HNRNPA0 TECR KRT4 AGMAT TRAFD1 HYDIN SYNPO APOLD1 GZMK NLRP2 ADGRF1 ARSL SOAT1 GIMAP4 TRAT1 TNFRSF1A CXCL9 MEF2D NCBP3 VIL1
ACOX1 KRT32 VOPP1 NACAD SRSF3 PRRG1 MARCKSL1 LDHB GLI1 FAF2 NYX SLC20A1 HMGN5 THNSL2 CYP1A1 SAMD14 TPST1 NDUFA9 ST8SIA1 JUNB INTS9 KIF11 TFAP4 IL17A MTA2
PLK1 LAMB1 NR0B2 FANCC NRSN2 STK10 CLIC3 ZFHX2 NUDT7 SLC28A1 CD177 HSD11B2 HNRNPR DEFA5 DOCK10 TBC1D29P NR2F1 PSMG2 CENPE MCM6 PDK2 MGAT2 IFT81 PHF3 METRN
UNC5C EFR3A SLC1A6 RBM10 PSCA PRDM5 GINS2 RAB26 HDAC1 PTCH2 AQP7 SNRPB2 C1QA CPA2 LIM2 BORCS6 GAST TP53I11 KIAA1614 U2SURP NFX1 ATAT1 ASB7 SLC12A3 PHLDB1
CXXC4 TBKBP1 SNX5 RACK1 NRIP2 TBC1D9 FRAT2 SCD5 CRX GIMAP5 LINC00939 PTPRA NDNF ROBO4 TMEM40 RANBP2 DKC1 ATP6V0E1 KCNA2 CCKAR STAT1 ACACB FARP2 HLA-DRB6 ATP6V0A4
ST8SIA5 TUBBP5 CD2 LY6E TSPY1 LINC00474 SAFB DLEU1 BLTP3B CDH16 SEMA6C DCAKD ACVR1B TMEM143 BCLAF1 FASLG R3HCC1 CLINT1 HMX1 XPA DPEP1 LMNB1 CC2D1A NME1 ABCG4
SDHA UBAP2 SZRD1 SRGN DNMT3L HAND2 BIN3 DLK2 LAMA1 LHX1 GRIA2 DOCK5 POGLUT1 ATP8B2 LCN1 VIPR2 OLFML3 AQP6 MISP SLC23A2 DPF3 PGRMC2
